Gene set: PDX1 KO MOUSE GSE29048 CREEDSID GENE 387
Species: Mus musculus
Database: Enrichr library TF Perturbations Followed by Expression
Study: GSE29048
Set type: genes differentially expressed after knockdown, knockout, mutation or overexpression of the named gene
Resource: http://www.ncbi.nlm.nih.gov/geo/

Up-regulated or higher (239):
Abca1, Abcg5, Ace, Acer1, Acot12, Acox2, Acsf2, Acsm5, Acta1, Actg2, Acyp2, Adgrd1, Adipoq, Aicda, Alg13, Anpep, Anxa11, Anxa4, Apln, Aplp1, Aqp7, Aqp8, Areg, Asic2, Aspa,
Aspg, Atf3, Bach2, Bank1, Bbox1, Bend7, Bfsp1, Bmp8b, Bst1, C8g, Calhm6, Cap2, Casp4, Ccl19, Ccl24, Ccl8, Ccne2, Ccr6, Ccr7, Cd177, Cd19, Cd2, Cd22, Cd79b, Cd8b1,
Cenph, Cfap65, Chrnb1, Cilp, Cirbp, Clca2, Cldn23, Clic5, Cndp2, Colec12, Ctxn3, Cubn, Cxcr4, Cxcr5, Cyp1a1, Ddit4, Cr2, Depdc7, Dipk1a, Dusp2, Edn2, Egln3, Eno3, Ereg, Etv5,
Exoc3l, Fam124a, Fam13a, Fbxo32, Fcmr, Fhl5, Fli1, Flvcr2, Fmo1, Fstl3, G6pc1, Gas2l3, Gbp6, Gdpd2, Gpr34, Gprc5a, Gramd1c, Grina, Gsdmc, Gsdme, GVINP1, Hal, Haspin, Havcr2, Hif1a,
Hmcn1, Hsd17b2, Hspa2, Hspb7, Htr2b, Iah1, Ido1, Ifi209, Ifrd1, Ighg1, Ighg3, Ighm, Igkc, Il31ra, Irs2, Isg15, Itga2, Itgam, Jdp2, Kcnk5, Klf2, Klhl2, Klhl6, Kmo, Lap3,
Leap2, Lilrb4a, Lipc, Lpar3, Lpxn, Lrp5, Mad2l2, Mafb, Mep1a, Mex3b, Mex3d, Mme, Mreg, Ms4a1, Msn, Mtmr11, Mtmr7, Mycbpap, Myo7a, Npas2, Nts, Oas3, Optn, P2ry10, P2ry12,
P2ry2, Paqr9, Pck1, Pcsk9, Pdk3, Pdk4, Pdlim2, Plekhf1, Plscr1, Plscr2, Pnpla7, Pof1b, Polr2k, Pou2f2, Ppp1r1c, Prodh2, Pmp22, Rab30, Rad52, Rbm45, Reg3g, Rgn, Rgs5, Rhebl1, Rsrp1,
Saa1, Scamp1, Scin, Sec14l2, Sell, Sema7a, Serinc5, Sgpl1, Sh2d6, Siral2, Slc13a2, Slc15a1, Slc16a3, Slc23a1, Slc2a5, Slc34a2, Slc39a2, Slc43a2, Slc5a12, Slc5a8, Slc6a4, Slc9a2, Smpx, Spib, Spry3,
Stab1, Stap1, Strip2, Styxl1, Susd2, Synm, Tbx2, Tent5a, Tesk2, Tkfc, Tm6sf1, Tmcc3, Tmem170, Tmem18, Tmem45b, Tmem86a, Tmigd1, Tnfaip8l2, Tnfrsf13c, Tns4, Trdmt1, Trib3, Trim16, Trim5, Trim59,
Tsc22d3, Tuft1, Tvp23a, Ubd, Ufl1, Usp18, Vipr1, Vnn1, Vwf, Wdpcp, Xpnpep2, Zbed4, Zc3h12a, Zfp647

Down-regulated or lower (203):
Arhgdig, Muc1, Pdia2, Piga, Plxna2, Hspa1b, Scnn1g, Col10a1, Rnf186, Prss3, Muc3a, Plg, Padi2, Oma1, Foxq1, Pla2g1b, Eps8l1, Tulp2, Sgk1, Mat1a, Gkn1, SAA3P, Smim8, Cpa2, Acsl6,
Chac1, Ppic, Ralyl, MT2A, B3galt5, Hyal4, Slpi, Cbr3, Muc5ac, Plek2, Pnliprp1, Sycn, Vtn, Cybrd1, Itih4, AQP12A, Tnni1, Fah, Cfhr3, Pzp2, Tmem252, Ptger3, A4gnt, Slc4a7, Tmprss15,
Ctrc, Slc26a6, Gpr155, Ttr, Cd300lb, Reep5, Tm4sf4, Ptgr1, Aass, Ppy, Krtap7-1, Aldh3a1, Mylk3, Vstm5, Gjb1, Pnliprp2, Gast, Amy1, Tmem45a, Nr0b2, Pycr1, Otop3, Rnase4, Trpv6, Krt86,
Rab44, Ecel1, Reg3a, Lrriq4, Il18, Fads6, Hpn, Gal, Alpi, Sptssb, Scarb1, Cpn2, Hspa1a, Cyp17a1, NR1I4, Defa4, Gp2, CLCA3P, Lyrm7, Gper1, Pah, Slc38a5, Nupr1, Ero1b, Pla2g2a,
AHSA2P, Atp2b1, Aqp5, Vdr, Tceal9, Papss2, Bcl2l15, Gatm, Ctrl, Pla2g5, Clps, Slc30a10, Crym, Alcam, Bche, Prdm16, Ambp, Azgp1, Slc46a1, Egf, Fth1, Prss1, Mptx1, Slc23a2, Flrt3,
Rap1gap, Nadk2, Rarb, Asb11, Lpl, Ctse, Asgr1, Cabp2, Aldh1l2, Cfi, Tead2, Cblif, Sst, Rnase1, Spp1, Retnlb, Gk5, Slc11a2, Slc37a2, Tm4sf20, S100g, Gsta2, Pdx1, Chst2, RPS4XP3,
Cckar, Gnmt, Foxi1, Ccl20, Mogat1, Wfdc2, Pgc, Porcn, Sun5, Elovl6, Serpini2, Cdc42ep1, Rasd1, Eya2, Arc, Ank1, Ephx1, Cuzd1, Iapp, Gsta1, Clec11a, Gip, Prg2, Bcl2l14, Slc19a3,
Pyy, Gamt, Cyp4b1, Hmgcs2, Tmem117, Gsta4, Slc16a9, Klk1, Sostdc1, Ptf1a, Dusp26, Acot1, Ggh, Fut2, Nucb2, Uhrf1, Smpdl3a, Gramd2b, Cbs, Tff2, Irak4, Tmed6, Erp27, Copz2, Slc13a1,
Sult1c2, Slc40a1, Tpd52l1
